Organism: Homo sapiens
Source: Harmonizome dataset CM4AI KOLF21J CRISPRi Gene Perturbation Atlas
Set type: gene perturbation
Association: gene-gene perturbation associations by differential expression of gene A following perturbation of gene B
Measurement: gene expression by RNA-seq

Increased expression (270):
CHADL, GDNF, OPRL1, MFAP5, GIMAP4, NOTUM, C2orf80, FSCN3, GLRA3, MOGAT3, PARP10, PRSS36, ZBTB39, SLC15A5, ADTRP, FGF21, EQTN, ZNF491, GPR162, CTRL, DNASE1L2, MUC1, OR2A42, UGT1A8, LYST,
PNMA5, AZGP1, GNG13, ATOH1, SOX30, TNMD, IL32, TMEM215, TAS2R46, PPP1R3A, PADI1, EIF3K, TGM1, BPIFC, TTC36, ST18, OXER1, ICAM4, OIT3, ITIH6, STAP1, ACRBP, BTBD19, CHTF8, KRTAP13-4,
NPC1L1, DCST1, CLEC2A, IRX3, CORIN, TMPRSS15, CEMP1, LOC124900192, GIPC3, TMOD4, LTB4R2, CEP164, DPP9, APOBEC3G, TMPRSS7, IFIT1B, SMPX, CYLC1, IMPG1, HTR3C, SPATS1, SEPTIN14, SYT15B, NHERF4, C1orf232,
SPMIP3, PNMA8C, LOC124902436, MDFIC2, ACP4, CPHXL, HAPSTR1, PMIS2, SHLD2, LEKR1, POU2F3, TLE6, PTPRQ, PCDHA3, ATP13A5, OR2A5, DDX47, NCAN, DNMT3L, FPR2, NTRK2, ABCC3, CD96, LGALS7B, CCR6,
TUBA4B, DLK2, SAMD11, OPN5, ATP2B3, CDKN2A, PRR4, LECT2, ARHGEF38, TFEC, CACNA1S, COL6A6, PDE6C, TMPRSS13, VWA3A, FBXO47, HHATL, CXCR2, CHST5, DCLK3, CAMK2A, MIEF1, SIGLEC15, CRHBP, GABRB1,
DNAJB13, IDI2, HBE1, ERICH6, OR4D1, CTSS, NACA, GABRB3, FAM177B, VWA3B, EMP1, TBX1, CRHR1, EVPLL, P2RY13, PRR23A, SFRP4, RUMY3, PRR35, SPTY2D1, TRADD, LSMEM1, COL9A2, AKNAD1, NPHS2,
LY96, CREG2, CLEC4G, AKR1B15, MAGEA2B, NR2E1, ACKR3, CHRFAM7A, GNG8, GPR50, LAMP3, OR52N2, NTSR2, CHAD, LCP2, ZNF831, TBC1D21, GOLGA8M, GOLGA8R, GLT6D1, SLC16A8, SCN3A, GABRD, MAGEA11, SLC25A34,
LRRC25, TPD52L2, CDH20, ADAM12, PMP2, CLCNKB, SLC51B, POU4F1, CD86, KCNA5, DCAF12L2, NR4A1, KIF21B, MAP1LC3B2, BACE2, SMAD2, RPL7A, INPP5D, MGA, SFTPB, WDR83OS, SLC5A8, PIGM, PLGLB1, CLN8,
FAM53B, GDPD4, BBS9, TCEANC, CHUK, MVB12B, IMMT, WDR33, ERG, CELF2, NR3C1, ZNF426, METTL6, NR1H2, MED13L, EPB41L2, PCDHGA10, GTF2H4, GTSE1, HMOX1, RAD51B, CYP2R1, FBXL5, DHRS1, ENO2,
TULP4, SORBS2, RSPH3, PLAU, YBEY, MIGA2, USP8, NUDCD2, SLC4A7, KRTCAP2, TPD52, SOCS2, ID3, PMEPA1, ST3GAL6, NUDT12, ESYT2, AGK, LARGE1, RGS2, PPHLN1, NRCAM, GRID2, CDC42BPG, EEA1,
EEPD1, PHF10, ELP2, MYO3A, PPM1G, LCORL, HYKK, RND1, HSD17B3, MLKL, ZNF385C, GAL3ST3, EDNRA, MICU1, LSAMP, ANO2, FEN1, ZNHIT3, ERC1, TMX3

Decreased expression (144):
- PLET1 (placenta expressed transcript 1)
- TRMT61B (tRNA methyltransferase 61B)
- FUT4 (fucosyltransferase 4)
- CCT6B (chaperonin containing TCP1 subunit 6B)
- PDIA5 (protein disulfide isomerase family A member 5)
- IL15 (interleukin 15)
- TRMT6 (tRNA methyltransferase 6 non-catalytic subunit)
- F8 (coagulation factor VIII)
- TRIM4 (tripartite motif containing 4)
- SYNM (synemin)
- TUBA1C (tubulin alpha 1c)
- NOS3 (nitric oxide synthase 3)
- TMEM222 (transmembrane protein 222)
- PSD (pleckstrin and Sec7 domain containing)
- ALOX12 (arachidonate 12-lipoxygenase, 12S type)
- DPYS (dihydropyrimidinase)
- ZNF214 (zinc finger protein 214)
- DPM3 (dolichyl-phosphate mannosyltransferase subunit 3, regulatory)
- CUL9 (cullin 9)
- TMEM151B (transmembrane protein 151B)
- PLA2G7 (phospholipase A2 group VII)
- DPPA5 (developmental pluripotency associated 5)
- DAB2 (DAB adaptor protein 2)
- ACTMAP (actin maturation protease)
- SMG9 (SMG9 nonsense mediated mRNA decay factor)
- TET3 (tet methylcytosine dioxygenase 3)
- WDR4 (WDR4 tRNA N7-guanosine methyltransferase non-catalytic subunit)
- CCNH (cyclin H)
- NFATC1 (nuclear factor of activated T cells 1)
- FAM107A (family with sequence similarity 107 member A)
- WNT9B (Wnt family member 9B)
- ANXA9 (annexin A9)
- PPARGC1A (PPARG coactivator 1 alpha)
- SLC34A2 (solute carrier family 34 member 2)
- BCAS1 (brain enriched myelin associated protein 1)
- GALNT9 (polypeptide N-acetylgalactosaminyltransferase 9)
- GLRA1 (glycine receptor alpha 1)
- SLC25A29 (solute carrier family 25 member 29)
- PLA2G10 (phospholipase A2 group X)
- CAPN11 (calpain 11)
- GABRB2 (gamma-aminobutyric acid type A receptor subunit beta2)
- TMPRSS11E (transmembrane serine protease 11E)
- FAM167B (family with sequence similarity 167 member B)
- SACK1A (scaffolding CK1 anchoring protein A)
- ECEL1 (endothelin converting enzyme like 1)
- LEF1 (lymphoid enhancer binding factor 1)
- TGFB3 (transforming growth factor beta 3)
- OC90 (otoconin 90)
- ADH6 (alcohol dehydrogenase 6 (class V))
- RAC2 (Rac family small GTPase 2)
- FAM43A (family with sequence similarity 43 member A)
- MBOAT4 (membrane bound ghrelin O-acyltransferase MBOAT4)
- PIERCE2 (piercer of microtubule wall 2)
- MESP2 (mesoderm posterior bHLH transcription factor 2)
- SPEF1 (sperm flagellar and cilia associated 1)
- CNTD1 (cyclin N-terminal domain containing 1)
- CATSPERQ (catsper channel auxiliary subunit theta)
- EFCAB8 (EF-hand calcium binding domain 8)
- DIPK1A (divergent protein kinase domain 1A)
- CAGE1 (cancer antigen 1)
- HTR1E (5-hydroxytryptamine receptor 1E)
- KCNF1 (potassium voltage-gated channel modifier subfamily F member 1)
- SLC47A2 (solute carrier family 47 member 2)
- ANKRD53 (ankyrin repeat domain 53)
- HSD11B1 (hydroxysteroid 11-beta dehydrogenase 1)
- MYEOV (myeloma overexpressed)
- JHY (junctional cadherin complex regulator)
- KAT6A (lysine acetyltransferase 6A)
- CHPF2 (chondroitin polymerizing factor 2)
- ENPP4 (ectonucleotide pyrophosphatase/phosphodiesterase 4)
- GARIN1B (golgi associated RAB2 interactor 1B)
- FBXW4 (F-box and WD repeat domain containing 4)
- TRIM28 (tripartite motif containing 28)
- ODR4 (odr-4 GPCR localization factor homolog)
- ANLN (anillin, actin binding protein)
- C9orf85 (chromosome 9 open reading frame 85)
- NAPRT (nicotinate phosphoribosyltransferase)
- ZGRF1 (zinc finger GRF-type containing 1)
- FCHO2 (FCH and mu domain containing endocytic adaptor 2)
- COQ6 (coenzyme Q6, monooxygenase)
- TCF3 (transcription factor 3)
- SRGAP1 (SLIT-ROBO Rho GTPase activating protein 1)
- SDR39U1 (short chain dehydrogenase/reductase family 39U member 1)
- RBM4 (RNA binding motif protein 4)
- KCNH2 (potassium voltage-gated channel subfamily H member 2)
- MND1 (meiotic nuclear divisions 1)
- PAQR3 (progestin and adipoQ receptor family member 3)
- FUCA2 (alpha-L-fucosidase 2)
- UFD1 (ubiquitin recognition factor in ER associated degradation 1)
- STK32C (serine/threonine kinase 32C)
- IVD (isovaleryl-CoA dehydrogenase)
- CDC42EP4 (CDC42 effector protein 4)
- LZTS3 (leucine zipper tumor suppressor family member 3)
- PELI3 (pellino E3 ubiquitin protein ligase family member 3)
- NLRP2 (NLR family pyrin domain containing 2)
- ACTR1B (actin related protein 1B)
- MBD5 (methyl-CpG binding domain protein 5)
- HRK (harakiri, BCL2 interacting protein)
- SLC7A7 (solute carrier family 7 member 7)
- HPGD (15-hydroxyprostaglandin dehydrogenase)
- SYPL2 (synaptophysin like 2)
- NT5C3B (5'-nucleotidase, cytosolic IIIB)
- PACSIN1 (protein kinase C and casein kinase substrate in neurons 1)
- MEGF10-DT (MEGF10 divergent transcript)
- TIGD4 (tigger transposable element derived 4)
- PNMT (phenylethanolamine N-methyltransferase)
- FAM53A (family with sequence similarity 53 member A)
- POLE2 (DNA polymerase epsilon 2, accessory subunit)
- FER1L5 (fer-1 like family member 5)
- SIRT7 (sirtuin 7)
- HERPUD1 (homocysteine inducible ER protein with ubiquitin like domain 1)
- MRPL18 (mitochondrial ribosomal protein L18)
- MTMR1 (myotubularin related protein 1)
- OLFM2 (olfactomedin 2)
- NDEL1 (nudE neurodevelopment protein 1 like 1)
- DDX50 (DExD-box helicase 50)
- PRKAR2B (protein kinase cAMP-dependent type II regulatory subunit beta)
- MNMIP1 (manchette microtubule inner protein 1)
- CD320 (CD320 molecule)
- ENOX1 (ecto-NOX disulfide-thiol exchanger 1)
- MRGBP (MRG domain binding protein)
- CHAF1A (chromatin assembly factor 1 subunit A)
- TUBB4A (tubulin beta 4A class IVa)
- HCFC1R1 (host cell factor C1 regulator 1)
- DBP (D-box binding PAR bZIP transcription factor)
- PTGR3 (prostaglandin reductase 3)
- COL5A3 (collagen type V alpha 3 chain)
- MRPL55 (mitochondrial ribosomal protein L55)
- MRPS9 (mitochondrial ribosomal protein S9)
- ETF1 (eukaryotic translation termination factor 1)
- HIF1A (hypoxia inducible factor 1 subunit alpha)
- GATB (glutamyl-tRNA amidotransferase subunit B)
- RADIL (Rap associating with DIL domain)
- DSCC1 (DNA replication and sister chromatid cohesion 1)
- MATN3 (matrilin 3)
- ABR (ABR activator of RhoGEF and GTPase)
- MED21 (mediator complex subunit 21)
- BROX (BRO1 domain and CAAX motif containing)
- CDK15 (cyclin dependent kinase 15)
- JPT2 (Jupiter microtubule associated homolog 2)
- NOCT (nocturnin)
- CADM1 (cell adhesion molecule 1)
- SLC4A2 (solute carrier family 4 member 2)
- LACTB (lactamase beta)

Set: PIGA
phosphatidylinositol glycan anchor biosynthesis, class A. This gene encodes a protein required for synthesis of N-acetylglucosaminyl phosphatidylinositol (GlcNAc-PI), the first intermediate in the biosynthetic pathway of GPI anchor. The GPI anchor is a glycolipid found on many blood cells and which serves to anchor proteins to the cell surface. Paroxysmal nocturnal hemoglobinuria, an acquired hematologic disorder, has been shown to result from mutations in this gene. Alternate splice variants have been characterized. A related pseudogene is located on chromosome 12. [provided by RefSeq, Jun 2010] (NCBI Entrez Gene Database, 5277)
